LJP005 A549 24H-dovitinib-3.33
Homo sapiens, Enrichr library LINCS L1000 Chem Pert

Set type: genes differentially expressed after treatment with a drug or compound
Resource: https://clue.io/

Up-regulated or higher (80):
ACTG2, ADIRF, AKR1C1, AKR1C2, ANXA4, ASS1, ATF3, BEX3, BLNK, CAPG, CD36, CDKN1A, CLU, CPE, CPT1A, CSTA, CYFIP2, CYP4B1, DDB2, DSP, EZR, FCGBP, GADD45B, GPM6B, GSTA1,
HSPB8, IGHD, IGHM, IGKC, IGKV1-5, ISG15, KLF6, LCP1, LRRN3, MAF, MSMB, NEBL, NEFH, NEFL, NPEPL1, PCK2, PDE4DIP, PDZK1, PDZK1IP1, PIEZO2, PRUNE2, PYCARD, RBKS, REEP1, RETREG1,
RGS5, S100A14, SCD, SCGB1A1, SDC4, SEMA5A, SERPINE1, SESN1, SLC1A1, SPATA20, SPOCK2, STAB1, SYBU, SYNPO, TCEAL2, TIPARP, TP53I3, TP53TG1, TRAPPC6A, TRIM22, TSC22D3, TTC39A, TUBB2B, TXNIP, UCP2,
VAT1, VDAC1, VEGFA, VNN1, ZMAT3

Down-regulated or lower (117):
- AGR2 (anterior gradient 2, protein disulphide isomerase family member)
- ANP32E (acidic nuclear phosphoprotein 32 family member E)
- ASF1B (anti-silencing function 1B histone chaperone)
- ASPM (assembly factor for spindle microtubules)
- ATAD2 (ATPase family AAA domain containing 2)
- BAZ1A (bromodomain adjacent to zinc finger domain 1A)
- BIRC5 (baculoviral IAP repeat containing 5)
- BRCA1 (BRCA1 DNA repair associated)
- BUB1 (BUB1 mitotic checkpoint serine/threonine kinase)
- CCNA2 (cyclin A2)
- CCNB2 (cyclin B2)
- CCNF (cyclin F)
- CD320 (CD320 molecule)
- CDC25A (cell division cycle 25A)
- CDC45 (cell division cycle 45)
- CDC6 (cell division cycle 6)
- CDCA3 (cell division cycle associated 3)
- CDK1 (cyclin dependent kinase 1)
- CEACAM6 (CEA cell adhesion molecule 6)
- CENPA (centromere protein A)
- CENPE (centromere protein E)
- CENPN (centromere protein N)
- CENPU (centromere protein U)
- CEP55 (centrosomal protein 55)
- CILP (cartilage intermediate layer protein)
- CLEC11A (C-type lectin domain containing 11A)
- CLEC2B (C-type lectin domain family 2 member B)
- COL10A1 (collagen type X alpha 1 chain)
- COL15A1 (collagen type XV alpha 1 chain)
- COL5A2 (collagen type V alpha 2 chain)
- CRISP3 (cysteine rich secretory protein 3)
- CXCL1 (C-X-C motif chemokine ligand 1)
- CXCL8 (C-X-C motif chemokine ligand 8)
- DBF4 (DBF4-CDC7 kinase regulatory subunit)
- DKK1 (dickkopf Wnt signaling pathway inhibitor 1)
- DLGAP5 (DLG associated protein 5)
- DTL (denticleless E3 ubiquitin protein ligase adapter)
- DUSP6 (dual specificity phosphatase 6)
- ECT2 (epithelial cell transforming 2)
- EIF5B (eukaryotic translation initiation factor 5B)
- ETV1 (ETS variant transcription factor 1)
- EXO1 (exonuclease 1)
- FEN1 (flap structure-specific endonuclease 1)
- FKBP14 (FKBP prolyl isomerase 14)
- FLRT2 (fibronectin leucine rich transmembrane protein 2)
- FOXM1 (forkhead box M1)
- GALNT7 (polypeptide N-acetylgalactosaminyltransferase 7)
- GINS2 (GINS complex subunit 2)
- GNG11 (G protein subunit gamma 11)
- GTSE1 (G2 and S-phase expressed 1)
- HAT1 (histone acetyltransferase 1)
- HJURP (Holliday junction recognition protein)
- HOPX (HOP homeobox)
- HPRT1 (hypoxanthine phosphoribosyltransferase 1)
- HS2ST1 (heparan sulfate 2-O-sulfotransferase 1)
- KIF11 (kinesin family member 11)
- KIF14 (kinesin family member 14)
- KIF18B (kinesin family member 18B)
- KIF20A (kinesin family member 20A)
- KIF23 (kinesin family member 23)
- LDHB (lactate dehydrogenase B)
- LEF1 (lymphoid enhancer binding factor 1)
- LMNB2 (lamin B2)
- LTF (lactotransferrin)
- MAD2L1 (mitotic arrest deficient 2 like 1)
- MAGEA3 (MAGE family member A3)
- MALL (mal, T cell differentiation protein like)
- MCM10 (minichromosome maintenance 10 replication initiation factor)
- MCM3 (minichromosome maintenance complex component 3)
- MELK (maternal embryonic leucine zipper kinase)
- MKI67 (marker of proliferation Ki-67)
- MLLT11 (MLLT11 transcription factor 7 cofactor)
- MTF2 (metal response element binding transcription factor 2)
- MYBL2 (MYB proto-oncogene like 2)
- NCAPG (non-SMC condensin I complex subunit G)
- NCAPG2 (non-SMC condensin II complex subunit G2)
- NCAPH (non-SMC condensin I complex subunit H)
- NIBAN1 (niban apoptosis regulator 1)
- NKTR (natural killer cell triggering receptor)
- NUP98 (nucleoporin 98 and 96 precursor)
- OIP5 (Opa interacting protein 5)
- PBK (PDZ binding kinase)
- PCLAF (PCNA clamp associated factor)
- PDE4B (phosphodiesterase 4B)
- PDHX (pyruvate dehydrogenase complex component X)
- PLK1 (polo like kinase 1)
- PLK4 (polo like kinase 4)
- POLR3K (RNA polymerase III subunit K)
- RAD51AP1 (RAD51 associated protein 1)
- RFC2 (replication factor C subunit 2)
- RFC3 (replication factor C subunit 3)
- RGS2 (regulator of G protein signaling 2)
- RPIA (ribose 5-phosphate isomerase A)
- RRM2 (ribonucleotide reductase regulatory subunit M2)
- S100A12 (S100 calcium binding protein A12)
- SEMA3A (semaphorin 3A)
- SHCBP1 (SHC binding and spindle associated 1)
- SKP2 (S-phase kinase associated protein 2)
- SMC4 (structural maintenance of chromosomes 4)
- SPC25 (SPC25 component of NDC80 kinetochore complex)
- SPRR1A (small proline rich protein 1A)
- SPRY2 (sprouty RTK signaling antagonist 2)
- STEAP1 (STEAP family member 1)
- STIL (STIL centriolar assembly protein)
- SUV39H1 (SUV39H1 histone lysine methyltransferase)
- TBC1D4 (TBC1 domain family member 4)
- TCF4 (transcription factor 4)
- TFF3 (trefoil factor 3)
- TFPI (tissue factor pathway inhibitor)
- TM4SF1 (transmembrane 4 L six family member 1)
- TOP2A (DNA topoisomerase II alpha)
- TTK (TTK protein kinase)
- UBE2C (ubiquitin conjugating enzyme E2 C)
- USP1 (ubiquitin specific peptidase 1)
- VRK1 (VRK serine/threonine kinase 1)
- WNT5A (Wnt family member 5A)
- YKT6 (YKT6 vesicular SNARE protein)
